TMED4
Homo sapiens, Harmonizome dataset CM4AI KOLF21J CRISPRi Gene Perturbation Atlas

transmembrane emp24 protein transport domain containing 4.  (NCBI Entrez Gene Database, 222068)

Set type: gene perturbation
Association: gene-gene perturbation associations by differential expression of gene A following perturbation of gene B
Measurement: gene expression by RNA-seq

Increased expression (221):
GPR55, PAX9, PAX6, LYVE1, ARHGAP36, ASB10, NFAM1, KCNMB1, GPR22, SPINT3, SH2D6, APLN, LIPH, DUXB, SPINK6, PRICKLE4, PPBP, PCDHB6, FOXA1, AZGP1, ZBTB42, ALPK2, HCRTR2, YY2, B3GNT3,
IL2RB, CYP26A1, LGALS4, MRC1, RPEL1, DDX53, RNASE7, ANKK1, F2, TCAF2, C11orf87, F8A3, GUCY2F, PTGER4, C2orf80, TNS4, RPS6KA4, CRH, ANXA2R, COXFA4L2, MYOCOS, TMOD4, UNC93A, MUSTN1, ASB4,
ATP4B, ABCA9, ARL14EPL, CSAG3, RTL5, CFAP107, SPMAP1, OR1R1, OR5BS1, SPEGNB, IFT70B, LOC124903233, CFAP97D2, SPAAR, C20orf204, LTK, COX8C, DMP1, OR5H1, HDC, KLF17, FPR1, SYCP1, SBK3, SIX2,
LURAP1L, CCR6, OR8D4, GDF7, GDF9, HAL, CNTFR, OVOL3, IL6, TACSTD2, DNASE2B, CALCA, CHRND, PRG2, ENTPD8, KLK5, EDN2, SLC13A5, VWA3B, CHIT1, RBM24, CH25H, PSG3, MORC1, OR9Q1,
SLC24A5, ACKR1, NRIP2, PSG8, CD27, EDN3, SUPT20HL1, EGR2, LMOD2, CGB7, TAT, ARG1, C16orf78, HKDC1, LYL1, PPP1R14D, HOPX, P2RX3, DPRX, RESP18, C11orf91, S100A14, EBLN1, CARNS1, MNX1,
TGM3, PFN4, TTC22, GOLGA8R, PGM5, OR52N4, PHOX2A, ANGPTL3, SLC36A3, MR1, AHSG, GPR179, NLRP1, NLRP8, CACNG3, HTR4, AGBL4, NNMT, LST1, LY6G6D, APOL1, PSORS1C2, NMBR, CMPK2, NOTCH4,
FKBP1C, TMEM45B, PLA2G5, UBXN11, MYT1L, GARIN1B, MTSS2, PIK3R5, SP1, U2SURP, FAM167B, TBCE, RSKR, PHYKPL, INAFM1, KCNK1, SGK3, COPS9, ZFAND3, FBXO6, FAM162A, UGT8, LIMK2, MYO18B, TBX20,
CHFR, VN1R1, NLRC5, TTBK1, SIM1, EPHA5, COL7A1, NPIPA7, CHAD, SHBG, ARRDC2, SPMIP3, SFTPD, LOC122539214, C7orf25, NECAB2, HCLS1, ITGAM, C11orf16, SLC15A5, OCM, ELAC2, GRK3, ROGDI, TIPE3,
MAGOH, TTC3, NOP58, IMPDH2, PRADC1, NIN, KHDRBS2, LIMD1, IL1RAPL2, TPBG, SPTAN1, MYCN, STOX2, SPICE1, MTMR14, EPG5, ZNF808, SNAPC1, KCNIP4, NRIP1, INF2

Decreased expression (85):
- MUSK (muscle associated receptor tyrosine kinase)
- MAMLD1 (mastermind like domain containing 1)
- CBLN3 (cerebellin 3 precursor)
- SH2D4B (SH2 domain containing 4B)
- ZDHHC11B (zDHHC palmitoyltransferase 11B (putative))
- PEX12 (peroxisomal biogenesis factor 12)
- ERICH5 (glutamate rich 5)
- AGT (angiotensinogen)
- PCDHA3 (protocadherin alpha 3)
- RPA4 (replication protein A4)
- SETMAR (SET and mariner transposase domain methyltransferase)
- ARL11 (ARF like GTPase 11)
- KLHL34 (kelch like family member 34)
- PIK3R6 (phosphoinositide-3-kinase regulatory subunit 6)
- ADRA1D (adrenoceptor alpha 1D)
- CAGE1 (cancer antigen 1)
- C1orf105 (chromosome 1 open reading frame 105)
- ELFN2 (extracellular leucine rich repeat and fibronectin type III domain containing 2)
- CFAP61 (cilia and flagella associated protein 61)
- MOK (MOK protein kinase)
- FBF1 (Fas binding factor 1)
- INPP1 (inositol polyphosphate-1-phosphatase)
- CRYBA1 (crystallin beta A1)
- CFAP141 (cilia and flagella associated protein 141)
- F5 (coagulation factor V)
- WNT9B (Wnt family member 9B)
- LRRC73 (leucine rich repeat containing 73)
- ARHGAP35 (Rho GTPase activating protein 35)
- PLAG1 (PLAG1 zinc finger)
- DNAJC12 (DnaJ heat shock protein family (Hsp40) member C12)
- COL4A6 (collagen type IV alpha 6 chain)
- FAM227A (family with sequence similarity 227 member A)
- ZNF561 (zinc finger protein 561)
- GAS6 (growth arrest specific 6)
- FKBP7 (FKBP prolyl isomerase 7)
- SCAF4 (SR-related CTD associated factor 4)
- SLCO4A1 (solute carrier organic anion transporter family member 4A1)
- REEP5 (receptor accessory protein 5)
- OR2A5 (olfactory receptor family 2 subfamily A member 5)
- ZNF527 (zinc finger protein 527)
- BARX1 (BARX homeobox 1)
- CCP110 (centriolar coiled-coil protein 110)
- PAPPA (pappalysin 1)
- CIB2 (calcium and integrin binding family member 2)
- TMED4 (transmembrane p24 trafficking protein 4)
- KPNA5 (karyopherin subunit alpha 5)
- PCCB (propionyl-CoA carboxylase subunit beta)
- SCN1B (sodium voltage-gated channel beta subunit 1)
- SLC30A9 (solute carrier family 30 member 9)
- ZNF497 (zinc finger protein 497)
- PALS1 (protein associated with LIN7 1, MAGUK p55 family member)
- OXCT2 (3-oxoacid CoA-transferase 2)
- RERG (RAS like estrogen regulated growth inhibitor)
- EEIG2 (EEIG family member 2)
- ALG10 (ALG10 alpha-1,2-glucosyltransferase)
- KCNH6 (potassium voltage-gated channel subfamily H member 6)
- PODXL (podocalyxin like)
- COA5 (cytochrome c oxidase assembly factor 5)
- BNIP1 (BCL2 interacting protein 1)
- NABP2 (nucleic acid binding protein 2)
- MMP3 (matrix metallopeptidase 3)
- INPP4B (inositol polyphosphate-4-phosphatase type II B)
- KCNJ13 (potassium inwardly rectifying channel subfamily J member 13)
- RPL14 (ribosomal protein L14)
- TFEB (transcription factor EB)
- TDRD7 (tudor domain containing 7)
- DDHD2 (DDHD domain containing 2)
- TARS2 (threonyl-tRNA synthetase 2, mitochondrial)
- TCP11L1 (t-complex 11 like 1)
- WRAP73 (WD repeat containing, antisense to TP73)
- DOCK10 (dedicator of cytokinesis 10)
- EPSTI1 (epithelial stromal interaction 1)
- PCDH10 (protocadherin 10)
- IVNS1ABP (influenza virus NS1A binding protein)
- RBFA (ribosome binding factor A)
- CAPN6 (calpain 6)
- IFT43 (intraflagellar transport 43)
- TRABD (TraB domain containing)
- SLC35B2 (solute carrier family 35 member B2)
- HYAL1 (hyaluronidase 1)
- MROH7 (maestro heat like repeat family member 7)
- MIEN1 (migration and invasion enhancer 1)
- NKAP (NFKB activating protein)
- PSMB8 (proteasome 20S subunit beta 8)
- RAP1GAP (RAP1 GTPase activating protein)
